# Dexamethasone_NCI-H1792

Organism: Homo sapiens
Source: Harmonizome dataset Tahoe Therapeutics Tahoe 100M Perturbation Atlas
Set type: drug perturbation
Association: gene-drug perturbation associations by differential expression of gene following drug perturbation
Measurement: gene expression by RNA-seq

Dexamethasone perturbation in NCI-H1792 cell line (Tahoe Therapeutics)

Increased expression (100):
- AKAP12 (A-kinase anchoring protein 12)
- MT2A (metallothionein 2A)
- TANC2 (tetratricopeptide repeat, ankyrin repeat and coiled-coil containing 2)
- ANKRD28 (ankyrin repeat domain 28)
- FKBP5 (FKBP prolyl isomerase 5)
- FN1 (fibronectin 1)
- HIPK2 (homeodomain interacting protein kinase 2)
- IRAK3 (interleukin 1 receptor associated kinase 3)
- HMGA2 (high mobility group AT-hook 2)
- NAMPT (nicotinamide phosphoribosyltransferase)
- UGP2 (UDP-glucose pyrophosphorylase 2)
- NRCAM (neuronal cell adhesion molecule)
- STXBP5 (syntaxin binding protein 5)
- TOP1 (DNA topoisomerase I)
- MT1X (metallothionein 1X)
- ZMYND8 (zinc finger MYND-type containing 8)
- SORBS2 (sorbin and SH3 domain containing 2)
- USP34 (ubiquitin specific peptidase 34)
- PID1 (phosphotyrosine interaction domain containing 1)
- TSC22D3 (TSC22 domain family member 3)
- MBNL1 (muscleblind like splicing regulator 1)
- TGM2 (transglutaminase 2)
- LOX (lysyl oxidase)
- SOD2 (superoxide dismutase 2)
- SLC44A1 (solute carrier family 44 member 1)
- HIF1A (hypoxia inducible factor 1 subunit alpha)
- TBC1D8 (TBC1 domain family member 8)
- AHNAK (AHNAK nucleoprotein)
- NRG1 (neuregulin 1)
- TMTC1 (transmembrane O-mannosyltransferase targeting cadherins 1)
- ERRFI1 (ERBB receptor feedback inhibitor 1)
- ANGPTL4 (angiopoietin like 4)
- PCNX1 (pecanex 1)
- ZC3H12C (zinc finger CCCH-type containing 12C)
- ESYT2 (extended synaptotagmin 2)
- ZFP36L1 (ZFP36 like 1 zinc finger CCCH-type)
- MAGI2 (membrane associated guanylate kinase, WW and PDZ domain containing 2)
- SERPINE1 (serpin family E member 1)
- DNER (delta/notch like EGF repeat containing)
- DIP2C (DIP2 acetate--CoA ligase C (putative))
- DPYD (dihydropyrimidine dehydrogenase)
- SLC7A2 (solute carrier family 7 member 2)
- EPS8 (EGFR pathway substrate 8, signaling adaptor)
- IL6ST (interleukin 6 cytokine family signal transducer)
- GPC6 (glypican 6)
- P4HA1 (prolyl 4-hydroxylase subunit alpha 1)
- SH3RF3 (SH3 domain containing ring finger 3)
- RERE (arginine-glutamic acid dipeptide repeats)
- CLMP (CXADR like cell adhesion molecule)
- ZFHX3 (zinc finger homeobox 3)
- ACSL1 (acyl-CoA synthetase long chain family member 1)
- BIRC3 (baculoviral IAP repeat containing 3)
- ZBTB16 (zinc finger and BTB domain containing 16)
- TPST1 (tyrosylprotein sulfotransferase 1)
- TRIO (trio Rho guanine nucleotide exchange factor)
- TLR2 (toll like receptor 2)
- TMSB10 (thymosin beta 10)
- NEBL (nebulette)
- MYO1E (myosin IE)
- DCN (decorin)
- ZHX3 (zinc fingers and homeoboxes 3)
- CD109 (CD109 molecule)
- IRS2 (insulin receptor substrate 2)
- ABLIM3 (actin binding LIM protein family member 3)
- MYOF (myoferlin)
- JAK1 (Janus kinase 1)
- PNRC1 (proline rich nuclear receptor coactivator 1)
- PELI1 (pellino E3 ubiquitin protein ligase 1)
- SRGN (serglycin)
- RBMS3 (RNA binding motif single stranded interacting protein 3)
- SECISBP2L (SECIS binding protein 2 like)
- NNMT (nicotinamide N-methyltransferase)
- RPGR (retinitis pigmentosa GTPase regulator)
- ABTB2 (ankyrin repeat and BTB domain containing 2)
- PHF20 (PHD finger protein 20)
- IL18R1 (interleukin 18 receptor 1)
- RAD51B (RAD51 paralog B)
- METAP2 (methionyl aminopeptidase 2)
- SLC38A1 (solute carrier family 38 member 1)
- SLC38A2 (solute carrier family 38 member 2)
- LDHA (lactate dehydrogenase A)
- COBLL1 (cordon-bleu WH2 repeat protein like 1)
- PACSIN2 (protein kinase C and casein kinase substrate in neurons 2)
- TXNIP (thioredoxin interacting protein)
- SSBP2 (single stranded DNA binding protein 2)
- HS2ST1 (heparan sulfate 2-O-sulfotransferase 1)
- COPS8 (COP9 signalosome subunit 8)
- UBE2E2 (ubiquitin conjugating enzyme E2 E2)
- ITGA10 (integrin subunit alpha 10)
- CUL4B (cullin 4B)
- PRELID2 (PRELI domain containing 2)
- NEDD4 (NEDD4 E3 ubiquitin protein ligase)
- LDLRAD3 (low density lipoprotein receptor class A domain containing 3)
- PLIN2 (perilipin 2)
- GAREM1 (GRB2 associated regulator of MAPK1 subtype 1)
- ELL2 (elongation factor for RNA polymerase II 2)
- MAN2A1 (mannosidase alpha class 2A member 1)
- ZMYND11 (zinc finger MYND-type containing 11)
- ALCAM (activated leukocyte cell adhesion molecule)
- RTN4 (reticulon 4)

Decreased expression (100):
- CXCL8 (C-X-C motif chemokine ligand 8)
- FNDC3B (fibronectin type III domain containing 3B)
- GRB10 (growth factor receptor bound protein 10)
- PDE4D (phosphodiesterase 4D)
- CD44 (CD44 molecule (IN blood group))
- GPRC5A (G protein-coupled receptor class C group 5 member A)
- IGFBP3 (insulin like growth factor binding protein 3)
- SMAD3 (SMAD family member 3)
- NHS (NHS actin remodeling regulator)
- NDRG1 (N-myc downstream regulated 1)
- HSP90B1 (heat shock protein 90 beta family member 1)
- GAPDH (glyceraldehyde-3-phosphate dehydrogenase)
- P4HB (prolyl 4-hydroxylase subunit beta)
- PTGS2 (prostaglandin-endoperoxide synthase 2)
- STC1 (stanniocalcin 1)
- CAMK1D (calcium/calmodulin dependent protein kinase ID)
- EXT1 (exostosin glycosyltransferase 1)
- CDCP1 (CUB domain containing protein 1)
- ETV6 (ETS variant transcription factor 6)
- FAM107B (family with sequence similarity 107 member B)
- SEMA3A (semaphorin 3A)
- CD55 (CD55 molecule (Cromer blood group))
- DLG1 (discs large MAGUK scaffold protein 1)
- GLCCI1 (glucocorticoid induced 1)
- PHLDA1 (pleckstrin homology like domain family A member 1)
- SLC5A3 (solute carrier family 5 member 3)
- MRPS6 (mitochondrial ribosomal protein S6)
- PSD3 (pleckstrin and Sec7 domain containing 3)
- ERO1A (endoplasmic reticulum oxidoreductase 1 alpha)
- DCBLD2 (discoidin, CUB and LCCL domain containing 2)
- ANTXR2 (ANTXR cell adhesion molecule 2)
- NCOA7 (nuclear receptor coactivator 7)
- EDIL3 (EGF like and discoidin domains 3)
- VEGFA (vascular endothelial growth factor A)
- APBB2 (amyloid beta precursor protein binding family B member 2)
- COXFA4L3 (cytochrome c oxidase associated subunit FA4L3)
- ITPR1 (inositol 1,4,5-trisphosphate receptor type 1)
- IER3 (immediate early response 3)
- RICTOR (RPTOR independent companion of MTOR complex 2)
- LRRC49 (leucine rich repeat containing 49)
- ATXN1 (ataxin 1)
- ABCA1 (ATP binding cassette subfamily A member 1)
- HDAC9 (histone deacetylase 9)
- MEF2A (myocyte enhancer factor 2A)
- NAV2 (neuron navigator 2)
- NRP1 (neuropilin 1)
- RAP1B (RAP1B, member of RAS oncogene family)
- DPYSL3 (dihydropyrimidinase like 3)
- ITGA2 (integrin subunit alpha 2)
- ATP13A3 (ATPase 13A3)
- NFAT5 (nuclear factor of activated T cells 5)
- MAP1B (microtubule associated protein 1B)
- HSPA5 (heat shock protein family A (Hsp70) member 5)
- RUNX1 (RUNX family transcription factor 1)
- OSMR (oncostatin M receptor)
- NR3C1 (nuclear receptor subfamily 3 group C member 1)
- SLC6A6 (solute carrier family 6 member 6)
- LIMCH1 (LIM and calponin homology domains 1)
- UBA6 (ubiquitin like modifier activating enzyme 6)
- SIK3 (SIK family kinase 3)
- RPS6KA3 (ribosomal protein S6 kinase A3)
- PCBP2 (poly(rC) binding protein 2)
- FRMD4A (FERM domain containing 4A)
- SYNJ2 (synaptojanin 2)
- ADD3 (adducin 3)
- NFKBIZ (NFKB inhibitor zeta)
- FNBP1 (formin binding protein 1)
- AOPEP (aminopeptidase O (putative))
- ITGB1 (integrin subunit beta 1)
- VEGFC (vascular endothelial growth factor C)
- FRMD5 (FERM domain containing 5)
- BHLHE40 (basic helix-loop-helix family member e40)
- LOXL2 (lysyl oxidase like 2)
- FAM3C (FAM3 metabolism regulating signaling molecule C)
- ECE1 (endothelin converting enzyme 1)
- MARCKS (myristoylated alanine rich protein kinase C substrate)
- SHB (SH2 domain containing adaptor protein B)
- ARHGAP42 (Rho GTPase activating protein 42)
- HMGA1 (high mobility group AT-hook 1)
- ADAMTS16 (ADAM metallopeptidase with thrombospondin type 1 motif 16)
- HIVEP2 (HIVEP zinc finger 2)
- BMAL2 (basic helix-loop-helix ARNT like 2)
- USP3 (ubiquitin specific peptidase 3)
- PAPPA (pappalysin 1)
- AHR (aryl hydrocarbon receptor)
- FHIP1A (FHF complex subunit HOOK interacting protein 1A)
- KIAA1217 (KIAA1217)
- RAI14 (retinoic acid induced 14)
- EGFR (epidermal growth factor receptor)
- TNNC1 (troponin C1, slow skeletal and cardiac type)
- OPTN (optineurin)
- SYT1 (synaptotagmin 1)
- NEDD4L (NEDD4 like E3 ubiquitin protein ligase)
- SERPINB9 (serpin family B member 9)
- SNX9 (sorting nexin 9)
- PDE8A (phosphodiesterase 8A)
- CREB5 (cAMP responsive element binding protein 5)
- PRG2 (proteoglycan 2, pro eosinophil major basic protein)
- SLC41A2 (solute carrier family 41 member 2)
- VIM (vimentin)
